# LYZ

Organism: Homo sapiens
Source: Harmonizome dataset LINCS L1000 CMAP CRISPR Knockout Consensus Signatures
Set type: gene perturbation
Association: gene-gene associations by differential expression of gene A following perturbation of gene B
Measurement: gene expression by L1000 assay

lysozyme. This gene encodes human lysozyme, whose natural substrate is the bacterial cell wall peptidoglycan (cleaving the beta[1-4]glycosidic linkages between N-acetylmuramic acid and N-acetylglucosamine). Lysozyme is one of the antimicrobial agents found in human milk, and is also present in spleen, lung, kidney, white blood cells, plasma, saliva, and tears. The protein has antibacterial activity against a number of bacterial species. Missense mutations in this gene have been identified in heritable renal amyloidosis. [provided by RefSeq, Oct 2014] (NCBI Entrez Gene Database, 4069)

Increased expression (249):
RELB, PCNA, LRIG1, XIC, ENC1, CLU, SCGB2A1, TACSTD2, BHLHE41, ACAT2, DHCR7, ESR1, CSRP3, EMP3, TUBB6, SLC39A8, ADORA2B, TAGLN, YAP1, AUTS2, VOPP1, TNFAIP6, TNFSF10, MPZL2, SLCO1B3,
MMP7, NDP, ACTN1, CYP4B1, SLC12A2, FCGBP, VCL, HPGD, PBX1, ELANE, TCFL5, KCNN4, LAPTM4B, IARS2, ACTN4, TMEM45A, SPIN1, TACC1, ARL4A, TPSAB1, GJA1, SCGB1D2, ARNT2, TCF4, ZBTB38,
WT1, ACSL5, SEPTIN10, THY1, GCLM, STT3A, CSF2RB, OLFM4, FJX1, GAS1, SPAG1, COPS7A, SRPRA, CSRP1, BCAT1, NFIB, FABP1, TNS3, ALCAM, LAPTM5, MT1H, DCUN1D4, EGFR, GGCT, CLC,
ISLR, BCL3, LGR4, CEACAM6, SLC20A1, HEPH, MT1F, CCNF, GBP1, TYMS, NOTCH2, UBR7, MT1G, ILK, LAMP5, FLNA, CDS1, PDPK1, METRN, RUNX3, RNASE3, SDC2, FDPS, MT1HL1, AQP8,
PLS1, PUF60, GNE, FAM3C, CXCL9, ZNF395, DHRS11, IDE, CBR3, MUC16, KRT20, SLC27A2, ADGRL2, MICAL2, KRT17, PLAUR, CSNK1A1, AZU1, GOLIM4, MANSC1, CYP51A1, TGFB2, SYNJ2, TMEM109, EMILIN1,
AGPAT5, GRAMD2B, CD9, ADAM28, NAT1, PSMD11, HMGB1, HHEX, RNASE2, GLIPR1, CDC45, PRKAR2A, IPO9, JAG1, CXADR, XK, FKBP14, SLC75A1, DACH1, GUCY2C, BTBD3, TPM2, EFNB2, ALOX5AP, CRELD2,
PSPH, ABCG2, CYP2B6, CAST, PSD3, BRD4, C1QB, FCER1G, ELP1, PPT1, SLC26A3, DIO2, HEATR1, SCARA3, MS4A3, APBB2, GPAA1, MAP7, NAA15, ADAM10, TGFB1, DPY19L1, SFRP4, DDAH1, NPM3,
TRIM28, CANT1, SLC39A6, CCND1, CNTNAP2, PDZD8, ACSL3, CHD4, HELLS, SGCB, CD320, WDR1, STEAP3, DDRGK1, USP46, SLC22A3, MCM2, SLC24A3, TMEM158, PLTP, STAT3, INSIG1, CSNK2A1, LITAF, EPHB2,
XBP1, GLG1, BGN, GALNT3, NBPF10, NIPSNAP2, EREG, CDH11, CLCA1, MAPK9, NR2F1, GPM6A, ITPRID2, SCRIB, DHFR, CCT6A, SC5D, GGH, BCAT2, CRTC3, TGFB1I1, PIP, PAXIP1, NSDHL, COL10A1,
DPAGT1, NDNF, EIF4G3, HGSNAT, DSTN, VPS28, SEC24D, RRM1, SLC25A13, RNASE1, APOC1, UGCG, NDC1, RNF24, FXYD5, MEST, IQGAP2, BMPR1A, DNAJA3, PAWR, SMC1A, STXBP6, TSPAN5, NR1I2

Decreased expression (250):
HSPA1A, BAMBI, DSP, FABP4, G0S2, ASS1, GNG11, IGFBP5, CD52, HSPA6, PDZK1IP1, POLR2D, ADH1B, DNAJB1, GAPDH, NRCAM, MAL, RGS2, DDIT3, CRYAB, TUBB2A, BEX4, FGB, BEX1, FXYD2,
KCNJ16, ATF3, ANXA4, TBC1D31, GPX3, SULT1C2, CD36, CYP1B1, TUBB2B, TFF1, HSPB1, H2AC6, LPAR6, YPEL5, GPC3, PFDN5, ERAP2, CHRNA3, POSTN, WASHC3, C2CD2, ARPC3, GNAS, PPP1R1A, ASCL1,
CHRDL1, FHL1, TFPI2, LGALS3BP, LCP1, PEG10, EEF1A2, NQO2, MAOA, ADM, PXDC1, EGR1, FGG, EPB41L3, FBXL5, ADIPOQ, TPD52L2, ADA, KRT15, SRPX, CD1B, H2BC12, SCN3A, HSPH1, NR3C1,
SELL, LCK, LAMP3, RRAGD, GDF15, SPINK1, CSRP2, KLK11, TMEM176B, MEN1, ZNF451, IER5, SNHG32, PLA1A, SERPINB2, S100A8, PSMB9, PCP4, IFT20, TIPARP, THBS2, MFAP3L, CD1E, L1CAM, PPP1R15A,
PRKAR2B, PRP4K, ISG20, LYRM4, COX7A2L, CDKN1A, RGS10, CRABP2, MUC5AC, SLC16A4, TAGLN3, F5, COL2A1, ZMAT3, PCOLCE2, GSTA4, ATP8A1, FMO2, REEP1, ZNHIT1, HSPA12A, PPT2, HACD3, DNTT, EFEMP1,
ISCU, EVI2A, P4HA2, PCSK1N, PLLP, BPHL, IRS2, LUM, ALDH1A3, LPIN1, HSPE1, NFIL3, TM4SF4, POLR1D, HYAL1, OSBPL8, FAM117A, RCBTB1, ZNF83, ALDH2, BTG1, KDM5D, VAMP5, PCBP2, VNN1,
IFIT1, ZDHHC17, SUPV3L1, CD8A, FOS, MDH1, DNAJB2, KLF2, TSPYL5, C5AR1, RPS27L, PIK3C3, LAMTOR5, PMAIP1, NT5C2, CRNN, SYNE3, TXNIP, FGF13, ACVR1B, FAXDC2, ETFB, ACKR1, RCBTB2, CALCA,
KLHL9, GPR137B, IGFBP6, SLC7A7, PRUNE2, VNN2, ANK2, CCDC59, PSAP, RASGRP1, ALDOB, CXCL8, PRAME, EIF1, TRIAP1, NUDT4, GTF2H5, ACKR3, CAPN3, RTN2, PIK3IP1, C14orf132, GSTA1, ARHGAP29, MSMB,
GUK1, FMO1, LETMD1, S100A13, TBC1D8, IL6, PFKM, HTATIP2, KCNJ15, GNPTAB, LPXN, CLEC3B, PIEZO2, MAGOH, GLRX, ABCA5, VPS8, SST, PCCA, DCN, SPON2, MYO1B, RELN, SUPT4H1, ARGLU1,
ADGRG2, HSPB8, ABHD4, CD3D, STX7, KCNJ8, WDR45, ATG101, LOC730101, SOX10, PLIN1, TMEM131L, CIRBP, NPTX1, KLHL24, HMGA1, SNX10, CDK7, PDZK1, MME, LBH, OGDHL, MYL6B, ANKRD28, GADD45A

Link: https://ncbi.nlm.nih.gov/gene/4069
